Gene set: Met molecules involved list, PMC4281357 (Table1)
Species: Homo sapiens
Database: Enrichr library Table Mining of CRISPR Studies
Study: PMC4281357
Set type: hits from tables of published CRISPR screens

Genes (93):
OTOL1 DVL3 ELMOD1 CLDN6 SCRIB WHRN TECTB VANGL1 TMC1 TWF2 MYO3B SLC12A6 CLDN9 MYO15A STRC TTC8 KIF3A USH1G CDH23 PRKCZ USH2A ESPN DVL1 ROR2 TPRN
ACTB DVL2 LHFPL5 FAT4 SLC12A7 PCDH15 BBS4 GPSM2 CTHRC1 TRIOBP ATP8B1 SMURF2 ALMS1 LOXHD1 SLC12A2 PALS1 BBS1 PDZD7 EPB41 VEZT TBC1D24 PTPRQ CLDN14 SEC24B CEACAM16
OTOG TECTA EPS8 MYO6 GNAI3 OTOA VANGL2 FZD6 EPS8L2 GJB2 ACTG1 NHERF2 MAGI1 MKKS SMURF1 USH1C KCNJ10 DIAPH3 CLIC5 ADGRV1 CLRN1 MYO3A DCHS1 RDX TMC2
DIAPH1 MKS1 FSCN2 NHERF1 PTK7 MYO7A CIB2 GSN TJP2 OTOGL IFT88 FZD3 KCNE1 ELMOD3 KCNQ1 MYO1C KCNQ4 ATP2B2
